Set: CPC001 HA1E 6H-fr 139317-10.0
Species: Homo sapiens
Database: Enrichr library LINCS L1000 Chem Pert
Set type: genes differentially expressed after treatment with a drug or compound
Resource: https://clue.io/

Up-regulated or higher (42):
- PPP1R14B (protein phosphatase 1 regulatory inhibitor subunit 14B)
- EHBP1 (EH domain binding protein 1)
- NFKBIE (NFKB inhibitor epsilon)
- CENPN (centromere protein N)
- GNA15 (G protein subunit alpha 15)
- MAB21L1 (mab-21 like 1)
- DPF2 (double PHD fingers 2)
- C6orf62 (chromosome 6 open reading frame 62)
- CXCR5 (C-X-C motif chemokine receptor 5)
- L1CAM (L1 cell adhesion molecule)
- ESR1 (estrogen receptor 1)
- RREB1 (ras responsive element binding protein 1)
- ACD (ACD shelterin complex subunit and telomerase recruitment factor)
- BHMT2 (betaine--homocysteine S-methyltransferase 2)
- OR2W1 (olfactory receptor family 2 subfamily W member 1)
- NFKBIB (NFKB inhibitor beta)
- AMPD2 (adenosine monophosphate deaminase 2)
- DNTTIP2 (deoxynucleotidyltransferase terminal interacting protein 2)
- TEAD3 (TEA domain transcription factor 3)
- YRDC (yrdC N6-threonylcarbamoyltransferase domain containing)
- EIF4B (eukaryotic translation initiation factor 4B)
- IL16 (interleukin 16)
- KCND3 (potassium voltage-gated channel subfamily D member 3)
- ABCA5 (ATP binding cassette subfamily A member 5)
- NPDC1 (neural proliferation, differentiation and control 1)
- ABCA6 (ATP binding cassette subfamily A member 6)
- FBXO9 (F-box protein 9)
- AAK1 (AP2 associated kinase 1)
- NOX4 (NADPH oxidase 4)
- PRPF18 (pre-mRNA processing factor 18)
- BIRC3 (baculoviral IAP repeat containing 3)
- AKAP13 (A-kinase anchoring protein 13)
- TGM2 (transglutaminase 2)
- REEP4 (receptor accessory protein 4)
- TRAM2 (translocation associated membrane protein 2)
- OGT (O-linked N-acetylglucosamine (GlcNAc) transferase)
- RRAGA (Ras related GTP binding A)
- LOC100508797
- ST8SIA2 (ST8 alpha-N-acetyl-neuraminide alpha-2,8-sialyltransferase 2)
- NPEPL1 (aminopeptidase like 1)
- IGHMBP2 (immunoglobulin mu DNA binding protein 2)
- RPA1 (replication protein A1)

Down-regulated or lower (57):
- DSCR4 (Down syndrome critical region 4)
- EHD1 (EH domain containing 1)
- CD8B (CD8 subunit beta)
- ERBIN (erbb2 interacting protein)
- CLDN15 (claudin 15)
- TSEN2 (tRNA splicing endonuclease subunit 2)
- CLDN7 (claudin 7)
- DOCK6 (dedicator of cytokinesis 6)
- CLEC16A (C-type lectin domain containing 16A)
- ARHGAP35 (Rho GTPase activating protein 35)
- DMWD (DM1 locus, WD repeat containing)
- CYP4F11 (cytochrome P450 family 4 subfamily F member 11)
- ATP2C1 (ATPase secretory pathway Ca2+ transporting 1)
- DEPDC5 (DEP domain containing 5, GATOR1 subcomplex subunit)
- RFC2 (replication factor C subunit 2)
- HHEX (hematopoietically expressed homeobox)
- KXD1 (KxDL motif containing 1)
- EPOR (erythropoietin receptor)
- CPS1-IT1 (CPS1 intronic transcript 1)
- C3 (complement C3)
- GALNT10 (polypeptide N-acetylgalactosaminyltransferase 10)
- BCR (BCR activator of RhoGEF and GTPase)
- HESX1 (HESX homeobox 1)
- COL8A1 (collagen type VIII alpha 1 chain)
- HAVCR1 (hepatitis A virus cellular receptor 1)
- SLC14A2 (solute carrier family 14 member 2)
- DHRS2 (dehydrogenase/reductase 2)
- CORO2B (coronin 2B)
- PPP1R17 (protein phosphatase 1 regulatory subunit 17)
- CEP85 (centrosomal protein 85)
- CD69 (CD69 molecule)
- C1orf35 (chromosome 1 open reading frame 35)
- BMP10 (bone morphogenetic protein 10)
- DVL3 (dishevelled segment polarity protein 3)
- BSPRY (B-box and SPRY domain containing)
- ARIH1 (ariadne RBR E3 ubiquitin protein ligase 1)
- AP1S2 (adaptor related protein complex 1 subunit sigma 2)
- CTNNA1 (catenin alpha 1)
- CYP51A1 (cytochrome P450 family 51 subfamily A member 1)
- ERG (ETS transcription factor ERG)
- APBA1 (amyloid beta precursor protein binding family A member 1)
- CACNB1 (calcium voltage-gated channel auxiliary subunit beta 1)
- HEBP2 (heme binding protein 2)
- SLC1A1 (solute carrier family 1 member 1)
- CEP83 (centrosomal protein 83)
- CEACAM5 (CEA cell adhesion molecule 5)
- GCAT (glycine C-acetyltransferase)
- CLOCK (clock circadian regulator)
- COQ8A (coenzyme Q8A)
- DEXI (Dexi homolog)
- PRKCI (protein kinase C iota)
- BLOC1S1 (biogenesis of lysosomal organelles complex 1 subunit 1)
- CPS1 (carbamoyl-phosphate synthase 1)
- APRT (adenine phosphoribosyltransferase)
- SLC19A4P (solute carrier family 19 member 4, pseudogene)
- DIAPH2-AS1 (DIAPH2 antisense RNA 1)
- CLEC4M (C-type lectin domain family 4 member M)
